# Naproxen-10 mg/kg in Corn Oil-Rat-Kidney-3d

Organism: Rattus norvegicus
Source: Enrichr library DrugMatrix
Set type: genes differentially expressed in rat or human cells and tissues after a compound
Resource: https://ntp.niehs.nih.gov/drugmatrix/

Up-regulated or higher (327):
Aadat Sfpq Arhgap18 Rfc1 Vps51 Anapc11 Slc38a2 Spcs3 Clta Timm13 Spp1 Pdcd6ip Ifrd1 Rpl29 Cnn3 Lamp1 Slc38a3 Ppfia4 Tmem252 Dusp11 Larp4b Ndfip1 Gpm6a Psenen Bag1
Prdx1 Etfb Sdcbp Snrpb Arf4 Immt Selenoh Tmem150a Rps7-ps20 Park7 Eci3 Gclc Pyroxd2 Mrpl53 Prelid1 Idh3a Ca2 Kmo Osgin1 Pnp Nap1l1 Mdh2 Psmb4 Atp5f1a Lypla1
Acss2 Glul Tprkb Bmi1 Rps20 Vmp1 Suclg1 Pxmp2 Trappc13 Farsb Sephs2 Brk1 Chd1l Atp6v1f Hspa5 Rpl35a Churc1 Nop10 Sod1 Emc2 Sypl1 L3hypdh Ugp2 Uqcrh Rida
Zc3h15-ps3 Tmlhe Slco1a8 Atp6v1h Mrps28 H2az2 Rexo2 Tomm20 Gk Myef2 Gamt LOC690109 Pacc1 Lyplal1 Srsf5 Slc7a12 Rpsa Nr1h4 Tarbp2 Hdac6 Zfp746 Wls Pfdn2 Tsen34 Nfe2l2
Rab5if Chmp5 Arl6 Glrx3 Uqcrc2 Arl8b Bud31 Tsc22d3 Klk1b3 Xylb Psmd2 Ezr Ankrd13c Ubac2 Ldhd Glyatl2 Gtf2h5 Hnrnpk LOC103690178 Ywhae Mtss1 Snx2 Pkp4 Umod C5h1orf210
Atp2b1 Mrpl28 Etnk1 Ankrd10 Hspa8 Rps3a Pck1 Cib1 Fam98c Hacl1 Cth Tgoln2 Tmem183a As3mt Sorbs1 LOC494529 Kgd4 Ipo7 Hcfc1r1 Sptlc1 Plpbp Ran Cct2 Pgk1 Fth1
Ptcd3 Cryz Bkgd Ewsr1 Tmed10 Bach1 Hsd17b12 Atp1b1 Derl1 Ostf1 Chdh Pex5 Fxyd2 Chchd4 Fam120a Ldhal1 Rps17 Tsc22d1 Sult1c2a Slc25a10 Slc6a8 Il33 Cops6 Anxa1 Pcbp1
Acta2 Slc30a9 Bcl7c Acy1 Napa Fibp Kiaa1191 Hsbp1 Rpl10 Ciao2b Gnptg Lgals8 Krt7 Tnfsf13 Abcb10 Mtmr11 Mrps7 Pgcka1 HIAT1 Hao2 Psmd5 Klhl24 Syvn1 Stard7 Dpp7
Atp5mf Nlrp6 Snip1 Wsb2 Chmp6 Septin4 Epcam Gsta2 Rps8 UGT1A6 Bdh2 Phb2 Pts Mrps35 Akt2 Hypk Defb1 Naxd Smtnl2 Acat1 Ciao2a Rpl13a Acsm2 Rab21 Gclm
Trap1 Nat8f3 Akr1c14 Fhl1 Esd Gucy1b2 Btf3 Tceal8 Anxa5 Nit2 Slco1a1 Pnrc2 Rbbp7 Lamtor4 Sdhd Hdip1 Rfk Rtl8a Krcc1 Slc3a1 Nudt4 Erlin1 Pip4k2c Rmdn1 Ndufs6
Ak4 Egf Psmd4 Mgp Gpc4 Lamtor2 Hibadh Decr1 Rps5 Cryab Ppp1r36 Calb1 Ppp2cb Tm9sf1 Timm10 Vegfa Rbis Acadm Tmem208 Chchd3 Rpl39 Pbld1 Zfp638 Ncbp1 C1galt1c1
Psma6 Atp6v0b Tpt1 G0s2 Ppp2ca Zfand6 Cltc Ahcy C10h5orf15 Ctsf Son Fmo3 Eif3h Hmgb1 Qki Mif Id2 Slc9a3 Abhd14a Aldh6a1 Pmpca Atp5f1c Galnt11 Hoga1 Dstn
Ptpn11 Gabarap Vdac3 Rtcb Cul3 Adhfe1 Fyttd1 Cops2 Ldaf1 Itm2c Chpt1 Ndufs2 Dis3l Mfn2 Mccc1 Txndc12 Fbxo22 Rpl23 Tmed2 Rad23b Cox7b Lyz2 Trim28 Pdcd6 Dnaja2
Bri3 Eef1b2

Down-regulated or lower (273):
Tmem14c, Adora3, Tprg1l, Mpc1, Srrm2, Eif4g2, Adprs, Uap1l1, Hipk1, Ppp1cc, Cotl1, Mrpl9, Ndufb8, Rack1, Adi1, Cln6, Calml4, Glmp, Ephx2, Ppp1r1a, Ndufa5, Tns1, Fads1, Pfdn1, Pabir1,
Cox7a2l, Canx, Igsf11, Slc4a4, Ndufb11, Tubb4b, Tcea3, Smad5, Cltrn, Rnf5, Nedd8, Apcs, Acsl4, Tgm2, Gnb1, Dram2, Anp32a, Perp, Gadd45a, Paqr6, Hbs1l, Taldo1, Furin, Scoc, Atp5mc2,
Cox19, LOC302085, Tcp1, Eif5, Dnajc15, Proc, Inhbe, Mtarc2, Dst, H1f0, Psme1, Tmed7, Psmb3, Flna, Ndufaf8, Wbp2, RT1-Da, Snw1, Tmpo, Thada, Odc1, Hspe1, Tuba1b, Mbd3, Tmem50a,
Prph, Cndp1, Hmgn1, Med25, Erp29, Ddc, Zfp36l1, Ppa1, Rps6, Gsta3, Ssna1, Mrps24, Tst, Trappc1, Fahd2a, Tpd52l2, Jun, Nubp1, Cdc42, Atp5mc3, Tubb5, Rpl10a, Atp5pb, Txn1, Spp2,
Akr1a1, Stmn1, Dus1l, Cavin3, Ndrg1, Cx3cl1, Wfdc2, Rnf10, Mtmr4, Tceal9, Palm2akap2, Vdac2, Kcna2, Mrps12, Ldhb, Ltbp4, Plac8, Atp6ap2, Bsg, Cyb5r4, Popdc2, Rbpms2, LOC100125365, Ccnt2, Sert1,
Ap2m1, Slc29a3, Cnih4, RGD1561181, Hnmt, LOC685548, Prdx2, Calm2, Inmt, G6pc1, Ldha, Sft2d2, Pah, Nek7, Mrfap1, Gc, Dhrs1, Cbx6, Ankmy2, Slc22a18, Gdi2, Glod5, Psph, Cdkn1c, Pecr,
Slc19a1, Isca1, Pnrc1, Chst10, Mgst1, Paxx, RGD1564906, Nedd4, Unc45a, Crtap, S100a16, Mrpl45, Sat2, Dio1, S100a1, Sar1b, Nrep, Hmga2, Slc31a2, Pcolce, Nipsnap1, Ptgds, Slc25a30, Slc22a1, Msmo1,
Cd63, Cstb, Msrb1, Cox14, Kmt2b, Fmo1, Rbm10, Prodh2, Rbp1, Txnip, Gatm, Ccdc47, Aif1, Rpl12, Slc16a1, Pttg1ip, Adss2, Lyar, Dao, Gpx3, Sesn1, Grn, Lamtor1, Cyb5a, Mrps5,
Rps19, Copz1, Acad8, Lrp2, Selenop, Acaa1b, Btg2, Rps15, Apoe, Ciapin1, Gsr, Fbln5, Lrba, Nlgn2, Dapk1, Fuom, Lrpap1, Igfbp5, Atp5po, Gstp1, Nid2, Rhoc, Cops4, Sparc, Trim35,
Slc22a12, Psma4, Septin2, Klc4, Sptbn1, Acbd3, Tff3, Kifc1, Fbxw5, Gatad1, Ces1c, Maf, Gipc2, Ggh, Banf1, Abhd14b, Thnsl2, Nudt16l1, Scnm1, Msl2, Macrod1, Trim32, Coprs, Tbca, Vps25,
Nap1l4, Grhpr, Fbxl5, Pgam1, Cyp2e1, Ctsl, Atp6v1c1, Dpp4, Agxt2, Osbpl9, Capn15, Coa5, Ppp2r1b, Slc7a7, Hrg, Sf3b2, Rab17, Cxxc5, Calm3, Gstt3, Lmbrd1, Sumo3, Tagln2
